# CPC006 WSUDLCL2 6H-ct-200783-10.0

Organism: Homo sapiens
Source: Enrichr library LINCS L1000 Chem Pert
Set type: genes differentially expressed after treatment with a drug or compound
Resource: https://clue.io/

Up-regulated or higher (140):
AASS ABHD6 ACAA2 ACTL6B ADAMTS8 ADCY2 ADH5 AFF1 AKAP8L AKAP9 AKTIP ANAPC13 AP2S1 ARAP2 ARHGEF6 ARL3 ASB8 ATG3 ATP5MJ ATP6V0A1 AURKA BBX BRD3OS BTD CACNA1I
CADM4 CALU CAP2 CAPN1 CCNC CDH3 CEP76 CHAC1 CHML CLEC16A CLIP1 CLN5 COCH COL11A1 COL16A1 COPZ1 CORO1A COX7C CPD CTF1 DAP DAPK1 DICER1 DKFZP434A062 DPT
DPYSL4 EIF3M ELK4 EPHB1 EPS8 ESYT1 FAM53B FGA FLJ42627 FOXG1 GABBR1 GRID2 HFE HHLA1 HOXB8 HSP90B1 HSPG2 HTR1B HUNK HUS1 IFT122 IFT74 IL16 IL22RA1 IL27RA
INTS9 ISOC1 ITPK1 JMJD7 KAT8 KDM4C KIF17 LSM14A MARS1 MBNL1 MELK MEST MIS18A MLEC MNAT1 MRPL24 MTCL1 NCR1 NEMP1 NOX1 NOX4 NPAS1 NPBWR2 NPRL3 NR0B1
NR0B2 NR3C2 NR4A3 NRIP2 NRIP3 NTRK2 NUCB1 OTOF P2RY2 PAX4 PCNA PDE4DIP PHACTR1 PHGDH PHKA1 PLCE1 PMP22 POLR2I POU3F2 PPP2R5D PRNP PROM1 PSTPIP2 PTK2B PTPRJ
RAB27A RENBP SLC27A3 TANK TBC1D1 TBC1D9 TCP11L1 TJAP1 UBE2C VAMP3 WASHC4 WFDC8 ZNF10 ZNF451 ZNF586

Down-regulated or lower (80):
DNAH9, TXNL4B, CDC20, ANK2, SMNDC1, UBE3C, DHRS12, NRF1, ATP2B2, NQO2, APRT, CEP57, DLGAP1, ERG, CDK17, PLA2G15, CACNG4, ECEL1, DDX19A, ZNF862, ADAMTS9, ST6GAL1, PEA15, RPS6KA1, FZD7,
CPNE6, PPP1R17, ZNF821, EFEMP2, STMN1, CYP3A43, BOP1, GNAS, NFKB2, COPB2, FMO2, CENPM, CEP164, CD59, PPP2R5D, ATP6V1C1, SPEN, ZNF83, RBM6, FPGS, BAHD1, EPB41L2, CLCA2, ZNF443, IDS,
HEATR1, NSUN5P1, CHRNA2, CYTL1, CAPRIN2, PAIP1, CFLAR, TNFSF13, CDK10, GAR1, ZNF91, RNMT, TSPOAP1, CD27, LPGAT1, ABCG1, BLMH, ETS2, ARTN, ASAP3, AKR1C1, BRCA2, MACROH2A1, ADAMTS2, YWHAE,
TMEM109, ALDH1B1, GLP2R, CEACAM1, TASP1
